Organism: Homo sapiens
Source: BioGRID ORCS
Library: Human CRISPR Activation Pooled Library (Calabrese) (CRISPRa, activation, dCas9-VP64)
Format: Pool, positive selection
Genes scored: 18885
Analysis: MaGeCK
Hit criterion: Score.1 (MaGeCK Score) < 0.00024
Study: Trimarco JD (2022), PMID 36309510

Hits (6):
- NXPE4 (neurexophilin and PC-esterase domain family member 4): MaGeCK Score 1.99e-07
- B3GAT1 (beta-1,3-glucuronyltransferase 1): MaGeCK Score 9.37e-07
- B4GALNT2 (beta-1,4-N-acetyl-galactosaminyltransferase 2 (SID blood group)): MaGeCK Score 2.66e-05
- TGM2 (transglutaminase 2): MaGeCK Score 0.000133
- ANXA11 (annexin A11): MaGeCK Score 0.000186
- GPHA2 (glycoprotein hormone subunit alpha 2): MaGeCK Score 0.00024

Screen: Increased resistance to virus in A-549, Virus: Influenza B virus (B/Yamagata/16/1988) 5 MOI
Activation of the hit genes results in increased resistance to Influenza B
Cells: A-549 (Lung Cancer Cell Line)
Setup: Virus Exposure, 9 Days, Virus: Influenza B virus (B/Yamagata/16/1988) 5 MOI
Phenotype: response to virus
